Organism: Homo sapiens
Source: Enrichr library RNA-Seq Disease Gene and Drug Signatures from GEO
Set type: genes differentially expressed between conditions of a GEO RNA-seq study
Resource: http://www.ncbi.nlm.nih.gov/geo/

Up-regulated or higher (498):
ABHD4, ABLIM1, AC010970, ACADVL, ACAT2, ACSL1, ADAM17, ADARB1, ADGRE5, ADORA2A, ADPRHL1, AFF1, AGO2, AHNAK, AKT1S1, ALAS1, ALDOC, ALS2, ANKRD11, ANXA6, APLP2, APOBEC3G, ARAP1, ARHGAP17, ARHGAP9,
ARHGEF10, ARHGEF12, ARID5B, ARK2N, ARL6IP5, ARL8B, ARPC1B, ARPC4, ARRDC3, ASAP1, ATP11A, ATP1A3, ATP2B1, ATP6V0A1, ATP9A, B2M, BCL2, BCL2A1, BCL2L11, BIK, BIRC2, BMF, BMP2K, BSG, BTG1,
C21orf91, CAB39, CADM1, CAP1, CAPNS1, CASP8, CCDC186, CCDC57, CCDC88A, CCL22, CCL3, CCL3L3, CCL4, CCL4L2, CCNYL1, CCR7, CD109, CD180, CD22, CD40, CD44, CD48, CD53, CD69, CD74,
CD82, CD83, CD84, CD86, CDKN1A, CEMIP2, CFLAR, CHD2, CIITA, CLEC17A, CLEC2D, CLIC1, CMTM6, CORO1C, CPD, CREB3, CREG1, CSF2RB, CTNND1, CTSA, CTSD, CYB561A3, CYP51A1, CYTH1, DBI,
DBNL, DDIT4, DENND1C, DGKA, DNAJB11, DTX4, DUSP2, DUSP5, ECPAS, EGR2, EHD4, EIF2AK3, ERG28, EVI2A, EVL, FAH, FAM50A, FAM53C, FBRS, FCRL2, FCRL5, FDFT1, FERMT3, FHDC1, FLNA,
FNIP1, FOS, FOSB, FOXN3, FOXP1, FTH1, FTL, FURIN, FYN, G6PD, GARRE1, GAS7, GBP1, GBP2, GDF11, GDI2, GEN1, GLA, GLYATL2, GM2A, GMIP, GNL1, GOLGA3, GPNMB, GPR137B,
GPR176, GPR18, GPR183, GRK3, GYS1, GZF1, H3-3B, HACD2, HDAC9, HECTD4, HEXIM1, HIVEP2, HIVEP3, HLA-A, HLA-DMA, HLA-DMB, HLA-DPA1, HLA-DPB1, HLA-DQA1, HLA-DQA2, HLA-DQB1, HLA-DRA, HLA-DRB1, HLA-DRB3, HLA-DRB4,
HLA-E, HMGCR, HMGCS1, HOMER1, HSD17B12, HSP90B1, HVCN1, ICOSLG, ID2, IDH2, IDI1, IDS, IER5, IFI30, IFIT3, IFRD1, IGF2R, IL10, IL21R, IL23A, IL2RB, IL2RG, IL4I1, INPP5D, INPP5F,
INSIG1, INTS6, IRAG2, IRF4, IRS1, ISLR2, ITCH, ITGB2, JOSD1, JUND, KDM6B, KIAA0513, KIDINS220, KIF3B, KLHL24, KLHL6, LAMC1, LASP1, LAT2, LBH, LCP1, LIPA, LITAF, LMO2, LPAR5,
LPCAT1, LPIN1, LRCH1, LRP10, LRRC8C, LTBP1, LTBP3, LYN, LYST, MAB21L3, MALT1, MAN2C1, MAP1LC3B, MAP2K3, MAP2K6, MAP3K5, MAPKAPK2, MCOLN2, MED13L, MEF2C, MEF2D, MFGE8, MGAT4B, MICAL1, MIDEAS,
MIOS, MKNK2, MOB3A, MON1B, MOV10, MPEG1, MPST, MRPL39, MS4A1, MS4A7, MSMO1, MSN, MT-ATP6, MT-ATP8, MT-CO1, MT-CO2, MT-CO3, MT-CYB, MT-ND1, MT-ND2, MT-ND3, MT-ND4L, MT-ND5, MT-ND6, MTATP6P1,
MTCL2, MTMR14, MTND1P23, MTND2P28, MTRNR2L1, MTRNR2L12, MTRNR2L6, MTRNR2L8, MX2, MXD1, MYB, MYLIP, MYO1G, MYO5A, NAB2, NABP1, NAMPT, NAXD, NBPF14, NBPF19, NCAM1, NCF2, NCKAP1L, NEDD4L, NEDD9,
NEMP1, NEU1, NFAT5, NFATC1, NFATC2, NFKB1, NFKB2, NFKBIE, NFKBIZ, NIPA1, NIPA2, NLRC5, NOTCH2, NR4A1, NRGN, NSMAF, NSMF, NUB1, NUCB2, NUDT4, NUP160, OTUD1, PABPC1L, PDCD4, PDE4A,
PER1, PGPEP1, PHACTR1, PHF6, PI4K2A, PIGG, PIK3AP1, PIK3CD, PIKFYVE, PLEK, PLXNA3, POLR2A, POMP, PPIF, PPP1R15A, PPP1R16B, PPP2R2D, PRAG1, PRKAR1A, PRKD2, PRKD3, PRNP, PSMC4, PTGER4, PTGS1,
PTPN6, PTPN7, PTPRE, PTTG1IP, PYGB, RAB11FIP1, RABEP1, RAC2, RAP1A, RAP1GAP, RASA3, RASGEF1B, RASGRP1, RCAN1, RCN2, RESF1, RHOBTB2, RHOG, RHPN2, RILPL2, RIMBP3C, RIPK2, RNF19A, RNF213, RNF24,
RNF5, RP11-492D6, RPL37, RPLP1, RYK, SACM1L, SAMHD1, SARAF, SCIMP, SCPEP1, SEMA4D, SERPINA1, SERPINB9, SETD1B, SETX, SGK1, SH3BGRL3, SIAE, SIPA1, SIPA1L2, SLC12A6, SLC17A9, SLC2A3, SLC35E2B, SLC39A8,
SLC4A8, SLC7A5, SLCO4A1, SMAD3, SMC6, SNX5, SNX8, SPMAP2, SPN, SPOCK2, SPP1, SQSTM1, SRGN, ST3GAL1, STAMBPL1, STARD4, STAT1, STAT3, STAT5A, STAT5B, STIM1, STIM2, STK38L, SUB1, SUPT4H1,
SYNGR2, TAB2, TACC1, TASL, TAX1BP1, TBC1D17, TBC1D4, TBCD, TCTN1, TERF2IP, TESK1, TEX9, TIE1, TM9SF2, TMBIM6, TMC6, TMED3, TMEM123, TMEM127, TMSB10, TMSB4X, TMX4, TNFAIP3, TNFAIP8, TNFRSF10B,
TNFRSF13B, TNFRSF9, TNS3, TNXB, TOR1AIP1, TP53INP2, TPM3, TPM4, TPP1, TPT1, TRAF1, TRIM38, TRIP12, TRMT1, TSPYL2, TUBA1A, TWSG1, UBASH3B, UBC, UBR7, UGCG, USP12, VASH1, VASP, VAV1,
VMP1, WARS1, WDFY1, WNK1, XIRP1, YPEL2, YPEL5, ZBTB38, ZC3H12D, ZFP36, ZFP36L1, ZMIZ1, ZNF12, ZNF217, ZNF28, ZNF354B, ZNF468, ZNF525, ZNF608, ZNF721, ZNF791, ZNFX1, ZYX

Down-regulated or lower (497):
ACADM, ACLY, ACTB, ACTG1, ACTR2, ADAR, ADNP, AFF2, AFF3, AHCY, AK2, ALDH5A1, AMD1, ANAPC1, ANAPC5, ANKRD17, ANKRD36BP2, ANP32A, ANP32B, ANP32E, ARFGEF2, ARHGAP11A, ARHGDIB, ARPP19, ASPM,
ASXL1, ATIC, ATP1A1, ATP5F1A, ATP5F1B, AURKA, BACH2, BCL2L1, BCL6, BCL7A, BCLAF1, BIRC3, BIRC6, BLMH, BLTP2, BMP7, BPTF, BRI3BP, BTF3, BUB1B, BUB3, C1QBP, CAD, CALM2, CAND1,
CANX, CAPRIN1, CBX3, CBX5, CCDC69, CCNA2, CCNB1, CCND3, CCT2, CCT3, CCT4, CCT5, CCT6A, CCT7, CCT8, CD38, CD79B, CDC20, CDC25B, CDCA7, CDK1, CDV3, CENPF, CEP350, CFL1,
CHAMP1, CHD3, CHD4, CKAP5, CLIC4, CNBP, CNOT1, CPSF6, CS, CSDE1, CSE1L, CSNK2A1, CYCS, DCK, DDB1, DDX17, DDX18, DDX21, DDX24, DDX3X, DDX5, DEK, DHFR, DHRS2, DHX15,
DHX9, DIAPH1, DIS3, DKC1, DNAJC10, DNMBP, DNMT1, DTX1, DUT, DYNC1H1, E2F1, E2F2, EEF1G, EEF2, EFTUD2, EHMT1, EIF2S2, EIF2S3, EIF3A, EIF3B, EIF3C, EIF3D, EIF3E, EIF3L, EIF4A1,
EIF4B, EIF4G1, EIF4G2, EIF4H, EIF5, EIF5A, ELF1, ELL3, ENO1, EPRS1, ERAP2, ETS1, EWSR1, EZR, FANCI, FAR1, FBL, FKBP1A, FKBP4, FKBP5, FUBP1, FUS, G3BP1, GANAB, GAPDH,
GARS1, GCSAM, GGA2, GLS, GNA13, GNAS, GNB1, GOT2, GPI, GRSF1, GSPT1, GTF2I, H2AZ1, HDGF, HLA-B, HMCES, HMGA1, HMGB1, HMGB2, HMGN1, HMGN2, HNRNPA0, HNRNPA1, HNRNPA2B1, HNRNPA3,
HNRNPAB, HNRNPC, HNRNPD, HNRNPDL, HNRNPF, HNRNPH1, HNRNPH3, HNRNPK, HNRNPL, HNRNPM, HNRNPR, HNRNPU, HNRNPUL1, HP1BP3, HPS4, HSP90AA1, HSP90AB1, HSPA4, HSPA8, HSPA9, HSPD1, HSPH1, HUWE1, IARS1, IFI16,
IGHG3, IGKC, IGKV3-20, IGLL5, IKZF3, ILF2, ILF3, IMP4, IPO5, IPO7, IREB2, ITGB1, JCHAIN, KARS1, KHDRBS1, KIAA0040, KLF13, KPNA2, KPNB1, LARP1, LARS1, LBR, LDHA, LDHB, LMNB1,
LPP, LRIG1, LRPPRC, LSM14A, LSM8, LUC7L3, LYPLA1, MACROH2A1, MAD2L1, MAP2K1, MAPRE1, MARS1, MAT2A, MATR3, MBNL1, MCL1, MCM3, MCM4, MCM6, MCM7, MCM8, MDM2, MDN1, MKI67, MME,
MOB1A, MOB1B, MORF4L1, MSH6, MSI2, MTDH, MTHFD2, MTPN, MYBL1, MYBL2, MYC, MYO9A, NAA15, NAA50, NACA, NAP1L1, NASP, NCAPD2, NCOA3, NDC1, NLRP11, NOLC1, NONO, NOP56, NPM1,
NREP, NSD2, NUCKS1, NUCLEOLIN, NUDT21, NUFIP2, NUGGC, NUP153, NUP210, NUP98, NUSAP1, OAS2, ODC1, PA2G4, PABPC1, PAG1, PAICS, PAPOLA, PARP1, PAX5, PCBP1, PCBP2, PCNA, PDIA3, PEX5,
PGAM1, PGK1, PIM2, PLEKHA2, PLK1, PODXL, POLE3, POU2AF1, PPA1, PPIA, PRKAR2B, PRKDC, PRPF8, PRRC2A, PRRC2C, PSIP1, PTCD3, PTGES3, PTMA, PTP4A2, PTPN18, PTPRC, PUM2, QARS, RACK1,
RALGPS2, RAN, RAPGEF2, RASSF6, RBBP4, RBBP7, RBM12, RBM39, RBM6, RBMX, RCC1, RCC2, RFC3, RHOA, RIMS3, RIPOR2, RNF144B, RPL10A, RPL11, RPL13, RPL13A, RPL14, RPL15, RPL17, RPL21,
RPL22, RPL23, RPL23A, RPL26, RPL27, RPL27A, RPL29, RPL3, RPL30, RPL4, RPL41, RPL5, RPL6, RPL7, RPL7A, RPL7L1, RPL8, RPL9P8, RPLP0, RPS11, RPS12, RPS14, RPS15A, RPS17, RPS18,
RPS2, RPS23, RPS24, RPS27A, RPS3, RPS3A, RPS4X, RPS6, RPS7, RPS8, RPSA, RRM1, RRM2, RRM2B, RRP1B, RUBCNL, S1PR2, SCD, SEC14L1, SEL1L3, SERBP1, SERF2, SET, SF3B1, SF3B3,
SFPQ, SLC16A1, SLC25A3, SLC2A5, SLC38A1, SMARCA4, SMARCC1, SMC1A, SMC4, SMG1, SMG7, SND1, SNRNP200, SON, SORL1, SRP9, SRPK1, SRRD, SRRM2, SRSF1, SRSF10, SRSF11, SRSF2, SRSF3, SRSF6,
SSRP1, STARD7, STAT6, STK17B, STK4, STMN1, SUGP2, SUPT16H, SWAP70, SYK, SYNCRIP, SYNE2, TAF15, TAGLN2, TARDBP, TASOR2, TBC1D1, TBL1XR1, TCEA1, TCERG1, TCF3, TCL1A, TCP1, TFDP1, TFDP2,
TFRC, TJP2, TKT, TMEM131L, TMPO, TNPO1, TOMM20, TOP1, TOP2A, TPI1, TPX2, TRA2B, TRANK1, TUBA1B, TUBA1C, TUBB, TUFM, TXNRD1, TYMS, U2SURP, UBA1, UBA2, UBB, UBE2C, UBE2G1,
UBE2J1, UBR5, UCP2, UQCC1, USP34, USP7, VDAC1, VPS13C, WDFY4, WDR82, WEE1, WIPF1, XPO1, XPOT, XRCC5, XRCC6, YWHAB, YWHAE, YWHAG, YWHAQ, YWHAZ, ZNF106

Gene set: BZLT Akata Knockdown GSE79304
Study: GSE79304
